Gene list: LJP005 HCC515 24H-geldanamycin-1.11
Species: Homo sapiens
Database: Enrichr library LINCS L1000 Chem Pert
Set type: genes differentially expressed after treatment with a drug or compound
Resource: https://clue.io/

Up-regulated or higher (81):
ABAT, ADM, AFF1, ATF7IP, AZGP1, BAG3, BPIFA1, C1orf115, CASK, CDK19, CES1, CKS2, CPD, CRELD2, CRYAB, CXCL13, DNAJB1, DYNLT3, ERBB2, ERMP1, FASN, FN1, FTH1, GADD45B, GALNT7,
GCLC, GLUL, GRB14, HMOX1, HSP90B1, HSPA1A, HSPA2, HSPA4L, HSPA5, HSPA6, HSPA8, HSPD1, HSPH1, IDO1, KLHL24, LAMP2, LPIN2, LPL, LTBP3, MAGED2, MAOA, MAOB, MARCHF8, ME1, METRN,
MME, MSMB, MYO6, ORM1, P4HA2, PGGHG, PIK3R3, PLA2G2A, PLTP, PRKCZ, PRSS23, PRUNE1, RABGAP1, RANBP2, SAT1, SELENOP, SERPINH1, SLC11A2, SLPI, SPR, TARP, THBS4, TIMP3, TSC22D1, UCHL1,
UGDH, USP47, XBP1, XIST, ZC3H11A, ZFAND5

Down-regulated or lower (113):
- ELK3 (ETS transcription factor ELK3)
- RFC4 (replication factor C subunit 4)
- EPHA2 (EPH receptor A2)
- MYBL2 (MYB proto-oncogene like 2)
- MCM4 (minichromosome maintenance complex component 4)
- MACF1 (microtubule actin crosslinking factor 1)
- TPSAB1 (tryptase alpha/beta 1)
- DPYSL2 (dihydropyrimidinase like 2)
- PAQR4 (progestin and adipoQ receptor family member 4)
- EDNRA (endothelin receptor type A)
- RPS4Y1 (ribosomal protein S4 Y-linked 1)
- EFHD2 (EF-hand domain family member D2)
- TK1 (thymidine kinase 1)
- DUSP7 (dual specificity phosphatase 7)
- ESR1 (estrogen receptor 1)
- CENPU (centromere protein U)
- AHR (aryl hydrocarbon receptor)
- PTPRD (protein tyrosine phosphatase receptor type D)
- LIG1 (DNA ligase 1)
- CXCL14 (C-X-C motif chemokine ligand 14)
- TGFBI (transforming growth factor beta induced)
- GNG11 (G protein subunit gamma 11)
- ADCY1 (adenylate cyclase 1)
- SERPINE2 (serpin family E member 2)
- POLE2 (DNA polymerase epsilon 2, accessory subunit)
- RXYLT1 (ribitol xylosyltransferase 1)
- PLAT (plasminogen activator, tissue type)
- CARD10 (caspase recruitment domain family member 10)
- RPS6KA1 (ribosomal protein S6 kinase A1)
- OSBPL10 (oxysterol binding protein like 10)
- MCM2 (minichromosome maintenance complex component 2)
- GINS2 (GINS complex subunit 2)
- BRCA1 (BRCA1 DNA repair associated)
- MCM3 (minichromosome maintenance complex component 3)
- ID2 (inhibitor of DNA binding 2)
- KDM5D (lysine demethylase 5D)
- CCNE2 (cyclin E2)
- ETV1 (ETS variant transcription factor 1)
- YWHAE (tyrosine 3-monooxygenase/tryptophan 5-monooxygenase activation protein epsilon)
- ARL4C (ARF like GTPase 4C)
- LIF (LIF interleukin 6 family cytokine)
- MET (MET proto-oncogene, receptor tyrosine kinase)
- TOPBP1 (DNA topoisomerase II binding protein 1)
- MCM6 (minichromosome maintenance complex component 6)
- CKLF (chemokine like factor)
- LOC100505650
- PLAU (plasminogen activator, urokinase)
- AMIGO2 (adhesion molecule with Ig like domain 2)
- MCM5 (minichromosome maintenance complex component 5)
- PCNA (proliferating cell nuclear antigen)
- CDK2 (cyclin dependent kinase 2)
- PRKCA (protein kinase C alpha)
- ID3 (inhibitor of DNA binding 3)
- TCFL5 (transcription factor like 5)
- MYC (MYC proto-oncogene, bHLH transcription factor)
- SPON1 (spondin 1)
- PRIM1 (DNA primase subunit 1)
- DTL (denticleless E3 ubiquitin protein ligase adapter)
- LMNB1 (lamin B1)
- PRSS3 (serine protease 3)
- TFDP1 (transcription factor Dp-1)
- CD47 (CD47 molecule)
- DHFR (dihydrofolate reductase)
- DUSP6 (dual specificity phosphatase 6)
- TYMS (thymidylate synthetase)
- JUN (Jun proto-oncogene, AP-1 transcription factor subunit)
- COTL1 (coactosin like F-actin binding protein 1)
- WNT5A (Wnt family member 5A)
- TNC (tenascin C)
- EIF1AY (eukaryotic translation initiation factor 1A Y-linked)
- MCUB (mitochondrial calcium uniporter dominant negative subunit beta)
- CDKN1A (cyclin dependent kinase inhibitor 1A)
- TM4SF1 (transmembrane 4 L six family member 1)
- PNMA2 (PNMA family member 2)
- CDC45 (cell division cycle 45)
- DPYD (dihydropyrimidine dehydrogenase)
- IGFBP5 (insulin like growth factor binding protein 5)
- TIAM1 (TIAM Rac1 associated GEF 1)
- NASP (nuclear autoantigenic sperm protein)
- HGF (hepatocyte growth factor)
- IER2 (immediate early response 2)
- SFN (stratifin)
- DDX3Y (DEAD-box helicase 3 Y-linked)
- RFC2 (replication factor C subunit 2)
- KLF4 (KLF transcription factor 4)
- CDC6 (cell division cycle 6)
- IER3 (immediate early response 3)
- DUSP4 (dual specificity phosphatase 4)
- NT5E (5'-nucleotidase ecto)
- CCL2 (C-C motif chemokine ligand 2)
- ID1 (inhibitor of DNA binding 1)
- SERPINA1 (serpin family A member 1)
- HELLS (helicase, lymphoid specific)
- PSMC3IP (PSMC3 interacting protein)
- INAVA (innate immunity activator)
- EZH2 (enhancer of zeste 2 polycomb repressive complex 2 subunit)
- BHLHE40 (basic helix-loop-helix family member e40)
- GREM1 (gremlin 1, DAN family BMP antagonist)
- EMP1 (epithelial membrane protein 1)
- PRKD3 (protein kinase D3)
- TRIB2 (tribbles pseudokinase 2)
- USP1 (ubiquitin specific peptidase 1)
- CAPN2 (calpain 2)
- CDC7 (cell division cycle 7)
- CD9 (CD9 molecule)
- MPZL2 (myelin protein zero like 2)
- RAB31 (RAB31, member RAS oncogene family)
- TLCD3A (TLC domain containing 3A)
- RAP1GAP (RAP1 GTPase activating protein)
- CD44 (CD44 molecule (IN blood group))
- HNMT (histamine N-methyltransferase)
- IFI16 (interferon gamma inducible protein 16)
- PID1 (phosphotyrosine interaction domain containing 1)
